Organism: Homo sapiens
Source: Enrichr library LINCS L1000 Chem Pert
Set type: genes differentially expressed after treatment with a drug or compound
Resource: https://clue.io/

Up-regulated or higher (78):
- THBS1 (thrombospondin 1)
- RABAC1 (Rab acceptor 1)
- LAMB2 (laminin subunit beta 2)
- F2RL1 (F2R like trypsin receptor 1)
- RHOF (ras homolog family member F, filopodia associated)
- AMOTL2 (angiomotin like 2)
- VAT1 (vesicle amine transport 1)
- GPX3 (glutathione peroxidase 3)
- CP (ceruloplasmin)
- CDKN2A (cyclin dependent kinase inhibitor 2A)
- CD55 (CD55 molecule (Cromer blood group))
- CIRBP (cold inducible RNA binding protein)
- AZU1 (azurocidin 1)
- CYBRD1 (cytochrome b reductase 1)
- CCN1 (cellular communication network factor 1)
- MET (MET proto-oncogene, receptor tyrosine kinase)
- VNN1 (vanin 1)
- ABCG1 (ATP binding cassette subfamily G member 1)
- CCN2 (cellular communication network factor 2)
- TENT5A (terminal nucleotidyltransferase 5A)
- MAFF (MAF bZIP transcription factor F)
- EGFR (epidermal growth factor receptor)
- EPAS1 (endothelial PAS domain protein 1)
- DDR1 (discoidin domain receptor tyrosine kinase 1)
- H2BC5 (H2B clustered histone 5)
- ADGRF5 (adhesion G protein-coupled receptor F5)
- DUSP4 (dual specificity phosphatase 4)
- DUSP1 (dual specificity phosphatase 1)
- CDK19 (cyclin dependent kinase 19)
- LXN (latexin)
- AGR2 (anterior gradient 2, protein disulphide isomerase family member)
- ADIRF (adipogenesis regulatory factor)
- IGHM (immunoglobulin heavy constant mu)
- LGALS3 (galectin 3)
- NEAT1 (nuclear paraspeckle assembly transcript 1)
- S100P (S100 calcium binding protein P)
- TIMP3 (TIMP metallopeptidase inhibitor 3)
- CLIC5 (CLIC family member 5)
- RIOK3 (RIO kinase 3)
- GAS6 (growth arrest specific 6)
- CD59 (CD59 molecule (CD59 blood group))
- TFF1 (trefoil factor 1)
- BASP1 (brain abundant membrane attached signal protein 1)
- CEACAM6 (CEA cell adhesion molecule 6)
- MLPH (melanophilin)
- SQSTM1 (sequestosome 1)
- IGF1R (insulin like growth factor 1 receptor)
- IRS2 (insulin receptor substrate 2)
- ITPRID2 (ITPR interacting domain containing 2)
- LEPR (leptin receptor)
- RBKS (ribokinase)
- SSBP2 (single stranded DNA binding protein 2)
- RASGRP1 (RAS guanyl releasing protein 1)
- GPNMB (glycoprotein nmb)
- CHMP4A (charged multivesicular body protein 4A)
- H2AC6 (H2A clustered histone 6)
- HBP1 (HMG-box transcription factor 1)
- SFRP4 (secreted frizzled related protein 4)
- TFPI (tissue factor pathway inhibitor)
- MVP (major vault protein)
- NOP53 (NOP53 ribosome biogenesis factor)
- TPP1 (tripeptidyl peptidase 1)
- ST6GALNAC2 (ST6 N-acetylgalactosaminide alpha-2,6-sialyltransferase 2)
- SECISBP2L (SECIS binding protein 2 like)
- IGKV4-1 (immunoglobulin kappa variable 4-1)
- ORAI3 (ORAI calcium release-activated calcium modulator 3)
- SEMA3B (semaphorin 3B)
- CTSA (cathepsin A)
- PRSS23 (serine protease 23)
- SPINK4 (serine peptidase inhibitor Kazal type 4)
- CXCL12 (C-X-C motif chemokine ligand 12)
- AHNAK2 (AHNAK nucleoprotein 2)
- RND3 (Rho family GTPase 3)
- KLF5 (KLF transcription factor 5)
- KDM5B (lysine demethylase 5B)
- CDKN1B (cyclin dependent kinase inhibitor 1B)
- OSBPL1A (oxysterol binding protein like 1A)
- SOX4 (SRY-box transcription factor 4)

Down-regulated or lower (68):
WIF1 KRT5 TFRC H4C3 SDC2 MCM10 RRM2 TF TFAP2B UCHL1 PKIA RUBCNL PCOLCE2 PARP2 POLE2 SMC2 PLAT DDIT4 AQP3 PRKCA MCM6 MYBL2 ATAD2 AK4 MCM5
RFC3 MYBPC1 MCM2 CDK2 HMGCS1 BNIP3 MCM3 SRSF7 NUP85 CDC6 NCAPD3 GINS2 NES MCM4 FASN H2AX RFC2 PLCB1 ADGRL2 TMPO PLBD1 ICMT PIK3R3 PRIM1 DPT
DTL LRIG1 SCD CCR2 S100A9 CDC25A GLA FEN1 SLC5A6 MAGEA3 POLE3 LTF NUP93 GINS1 PLOD2 LMNB1 TK1 MLLT11

Set: LJP006 PC3 24H-AZD-8055-10
